# UNC-1215

Organism: Homo sapiens
Source: Enrichr library LINCS L1000 Chem Pert Consensus Sigs
Set type: genes differentially expressed after treatment with a drug or compound
Resource: https://maayanlab.cloud/sigcom-lincs/#/Download

Up-regulated or higher (249):
GOLGA8A, HSPA8, SPRED2, KCNJ16, GINS2, SYK, TESC, RAD54B, HOMER1, NFATC3, UNG, APOA2, RPS4Y1, CBR3, DIRAS3, GMDS, TSPAN8, PXMP2, SUMO3, S100A8, BLM, SLC25A37, ALDH1A1, UBL4A, FABP7,
NPY, ALOX5AP, ACTA2, COX7B, SMARCD2, CRISP3, SKAP1, SLC25A14, WSB2, CDH2, AQP3, PTDSS1, PMP2, CHL1, MPC1, COG7, FAM107A, RPS5, NUP37, TRAP1, TMEM50B, AHSG, CRELD2, HBD, LTF,
ZNF266, CETN2, TRIP13, KYNU, FERMT1, SLC37A4, BCL2, CHEK1, ID3, GSR, CFI, TF, CAST, NR2F1, PTPRZ1, EIF1AY, RNASE6, RNASE3, SLC19A1, MTERF3, NUDT1, AZU1, UBE2G2, FOXG1, PLEKHJ1,
SLC15A2, ABCG2, AGT, SPOCK2, CCNE2, GPM6A, RGS4, RBM47, POLR2K, OLR1, MAP2K6, SUV39H1, MMP12, FTO, CFAP298, SPC25, PDGFD, ACAT2, MEIS1, CD59, PLPP3, PTGES3, PTPRN2, RFC2, APOC2,
MS4A3, ALDOA, S100A12, CXCL5, CCNB1, MRPL28, SLC27A2, PADI2, BHLHE41, MNAT1, ASCL1, SPRY2, ATF5, TBL1XR1, OIP5, FCGBP, FGFR4, TIMM17B, DEFA4, SPATS2L, COPS7A, CMC2, RBBP4, PAICS, SORL1,
CSTA, CDC45, LAPTM4B, RNASET2, HDAC1, QPRT, UPK1B, MYBPC1, COL1A2, PLK1, MAPK13, S100A7, UBR5, PSMD10, NUDT3, MAL, AQP4, BRCA1, NGRN, MAP7, CHPT1, VBP1, PSCA, ALDH5A1, ICAM3,
MRPL23, KDM3A, FGFR3, UQCRH, TBX2, RRM2, S100P, SNRNP25, COPS4, BBOX1, MUC5AC, CCNA2, OXSM, PPIH, PPBP, KDM5D, PBX1, PF4, PPP2R2B, RRM1, AZIN1, WNT5A, TRIM29, CDC42SE1, KRT19,
GPX2, RIDA, ATP1A1, ATAD2, AKR1B10, A2M, E2F2, MYCBP, HPRT1, MAP3K5, HAMP, SSR1, SELENOP, CTSG, AUTS2, PIP5K1B, TFDP1, YWHAZ, CHEK2, ATP1B2, PRC1, PKM, ANKRD46, GFAP, C7,
LYPD1, LAGE3, UBAC1, SMAGP, PARP2, HAT1, ESRP1, TCN1, ETNPPL, NQO1, ITIH2, SIRT3, MARCKSL1, S100A9, WFDC1, NME4, KRT5, HS3ST1, MLC1, ADAM28, FAM162A, LRP4, CXCL14, MRPL39, ACLY,
MCM10, GLUL, CLC, PITX1, PEBP1, CEACAM6, LYZ, TATDN2, TCEAL1, PRIM1, PRPF4, SKAP2, UBR7, TLR4, DONSON, AFP, AK4, NEBL, TMT1A, BPI, DCLRE1C, MPZL2, SH3BGR, SPINK1

Down-regulated or lower (242):
ACADVL, ACSL1, ADGRE5, ADIPOQ, ADIRF, ADO, AGTPBP1, AHNAK2, ALDH1A3, ALDH2, AMOTL2, ANGPTL2, ANKRD10, AOX1, APMAP, AREG, ARG2, ARHGAP29, ARHGEF7, ARMCX1, ASPN, ASS1, AXL, BACH2, BCHE,
BEX4, BIK, CAV1, CAVIN3, CCDC92, CCL20, CCN1, CCNG2, CCP110, CD36, CD38, CD40, CD55, CDH5, CDKN1A, CDKN1C, CDKN2A, CELF2, CHI3L1, CHRDL1, CITED2, CLGN, CPM, CRABP2, CTH,
CTSA, CXCL10, CXCL11, CXCL2, CXCL9, CYFIP2, DBN1, DCLK1, DEPP1, DHRS7, DIO1, DNAJA3, DPP4, DSE, DUSP5, DUSP6, ECHDC3, EDN1, EGFL6, EGR1, EGR2, EHD2, ELK3, ELMO1, ELOVL5,
EMP1, EPHA2, EXT1, F2RL1, FABP4, FADS3, FBXL5, FBXO11, FGFR1, FGL2, FHL2, FILIP1L, FKBP1B, FOXO1, FSD1, FSTL1, G0S2, GADD45A, GAS6, GDF15, GLS, GNAI1, GOLM1, GPR161, GSTP1,
GULP1, HLA-C, HMG20B, HMGCS1, HOXD1, HSD11B1, HSPG2, IER5, IFITM3, IL6, INHBA, IRS1, IRS2, ITGA3, ITGA4, JCAD, JUNB, KLF11, KLK5, KRT14, KRT7, LAMA4, LAMP3, LAP3, LGALS1,
LRRC15, MAFF, MAGED1, MAP4K5, MDFIC, MEST, MFAP2, MFAP5, MFSD12, MGAT2, MGLL, MICAL1, MICU2, MMP2, MMP9, MT1E, MT1F, MT1G, MT1H, MT1HL1, MYC, MYOF, NECTIN3, NID2, NMT2,
NMU, NNMT, NOTCH1, NOX4, NR4A2, NT5E, NUDT11, NXN, OGN, OSBPL10, PCK1, PCP4, PDGFC, PELI1, PGRMC2, PHYH, PLAAT3, PLAU, PLIN1, PLXND1, PMM2, PPARG, PPL, PROCR, PRRG1,
PRSS8, PSAP, PTGER3, PTGER4, PTGIS, PTPRE, PTPRG, PXDN, PYGB, RABAC1, RBP1, RBPJ, RBPMS, RCBTB1, RGS13, RHOB, RHOD, RND3, ROR1, RRBP1, RTN2, RTN4, S100A6, SAV1, SERPINB7,
SERPINB9, SERPING1, SFRP1, SFRP4, SHOX2, SIDT2, SLC31A2, SLC38A1, SMC1A, SOX11, SPON2, SQOR, SRPX, ST18, ST6GAL1, TCF7L1, TES, TFPI2, TGFB1I1, TGFBI, THBS4, THSD7A, TIAM1, TIMM22, TIPARP,
TM7SF2, TMEFF1, TMEM158, TMSB15A, TNFRSF10B, TNFRSF21, TNNT1, TRIM22, TSPAN4, TST, TUBB6, TUBGCP3, TXNIP, WASF1, WBP1L, ZFAND5, ZMAT3
